Gene list: RAF1 knockdown 96h MCF7
Species: Homo sapiens
Database: Enrichr library L1000 Kinase and GPCR Perturbations
Set type: genes differentially expressed after knockdown, knockout, mutation or overexpression of the named gene
Resource: https://clue.io/

Up-regulated or higher (300):
A4GNT, ACRV1, ACTL7B, ADAM5, ADCY10, ADRA1A, ADRA2B, AGFG2, AGRP, AKAP4, AKAP8L, ALS2CL, ALX4, AMBRA1, ANP32CP, AP4E1, ARHGAP28, ARHGEF4, ATP2B3, ATP9B, ATPAF2, AVPR1A, BAK1, BAZ2A, BICDL1,
BORCS6, BTG4, BTN1A1, BTN2A2, C3orf36, CACNA1C, CACNA1G, CACNA2D1, CACNG5, CAMK1G, CAPN11, CARD9, CASS4, CC2D1A, CCDC57, CCL13, CDADC1, CDC50A, CEP164, CFAP74, CHD5, CHRNA4, CHRNB4, CHRNE, CLCA3P,
CLK3, CLN8, CLPS, CMA1, CNOT4, COL19A1, COQ8B, COX7C, CRHR1, CRISP1, CSHL1, CSN2, CTAGE11P, CYLC1, CYLC2, DCAF4, DDX4, DGKQ, DIAPH2-AS1, DIDO1, DKKL1, DLGAP1, DLGAP2, DMWD, DNAH2,
DNAI2, DNASE1, DPF3, DRD2, DRD3, DUSP21, EDA, EDDM3A, EEF1AKMT2, EFNA2, EFR3B, ELL, ERAP2, ERMAP, ESRRB, FAM193B, FBXL18, FBXW10B, FKRP, FLJ21369, FNDC8, FOXE3, FSTL4, FTL, GARNL3,
GAS8-AS1, GDNF, GH2, GOLGA6A, GOLGA8A, GPR135, GPR137, GPR50, GRIK2, GRK4, GSG1, GUCY2F, H2AP, HAND1, HCRTR2, HECW1, HERC2P3, HES2, HEXA-AS1, HMGXB3, HOXA2, HOXA4, HOXA6, HPS1, HPX,
HR44, HRH2, HRH4, HTR1A, HTR5A, IMPG1, IRGC, IZUMO4, KCNE2, KCNH6, KCNJ5, KDM8, KEAP1, KIAA1614, KIAA1654, KIR3DS1, KLHL35, LCOR, LDHAL6B, LINC00837, LOC157562, LOC441601, LOC729164, LPAL2, LTC4S,
MAGEC2, MAML3, MAP3K8, MAPK11, MAU2, MBD1, MBP, MGAT3, MGAT5, MICOS10P1, MIP, MOCS3, MS4A5, MTNR1B, MTRF1L, MUSK, MYO7B, NACA4P, NCDN, NDUFAF5, NEUROG3, NOX3, NPHS1, NPVF, NPY2R,
NR2E3, NR5A1, OCM2, OPN1SW, OR10C1, OR1D2, OR2J2, OR7E156P, PCDH11X, PCDH11Y, PCDHB1, PCDHGA1, PCDHGA10, PCDHGA11, PCDHGC3, PDE1C, PDHA2, PDYN, PDZD7, PEX16, PGK2, PHF7, PIAS2, PIK3C3, PIWIL2,
PKD2L1, PKDREJ, PLA2R1, PLSCR2, PMFBP1, PMS2P4, PPIA, PPP4R2, PRDM9, PRKACG, PRKN, PRM2, PROZ, PRPS1L1, PRX, PSG11, PSORS1C1, PTCH2, PVT1, RAB40A, RANBP3, RBMXL2, RNF17, RPGR, RPGRIP1,
RPL24, S1PR2, SAFB, SCAND2P, SCARB1, SCNN1D, SEMA7A, SHCBP1L, SIGLEC8, SIRT3, SLC12A4, SLC13A2, SLC19A4P, SLC25A30, SLC38A7, SLC6A2, SMCP, SMG7-AS1, SNRPN, SOCS7, SOX30, SP3P, SPAM1, SPATA1, SPATA31F2P,
TACR1, TAF1C, TAS2R8, TBC1D17, TBC1D29P, TBX1, TBX6, TEF, TEX13A, TEX28, THPO, TIMM22, TLL2, TNN, TNP2, TNPO2, TRIM23, TRPC5, TSKS, TSPAN2, TUBA1B, UBQLN3, URB1, URI1, VDAC1,
VEZT, VN1R1, WFDC8, WIZ, WRNIP1, WTAP, XCR1, YTHDF3, ZER1, ZFTRAF1, ZHX3, ZKSCAN8, ZNF154, ZNF221, ZNF224, ZNF287, ZNF331, ZNF335, ZNF471, ZNF550, ZNF710, ZNF79, ZPBP, ZSCAN32, ZXDB

Down-regulated or lower (300):
GTPBP3, FAM120A, OSGEPL1, ELF2, COX10, RPS26, BUB1, TIMM17B, WDR55, CDS1, KMT2D, H2AC4, RASGRF1, SPDEF, ZNF654, OR3A2, CNOT9, CDC25C, LRTM1, KMT5A, ABI2, FANCC, GRK2, LONRF3, RPL29,
TCF12, ARHGAP10, SAMD4B, BRME1, SLCO1A2, CEP97, BTC, MAB21L4, SMO, RPL11, KXD1, ST14, KCNA2, LUZP4, KRT8, FA2H, RND2, SLC9A3, PLA2G12A, WDCP, KRT76, CCDC30, ADCK2, SSBP1, RPL8,
TACSTD2, NIPSNAP1, GTF3C3, SUV39H2, ALOX12B, C1QL1, SH2D3A, MYL3, MKRN2, TRPC1, ZNF235, CMKLR1, PTH, MTR, SMAD9, PNPLA3, CTDSPL, ZNF257, KRT83, FOXN3-AS2, ATP6V1G2, ZNF286A, RIPPLY3, ZMYM2, CAST,
ASIC2, H3C8, H2BC14, KIAA1661, WNT8B, NF1, REST, CIDEA, KRT8P12, AHCYL1, RERE, IFNA7, SLC67A2, ERBB3, KLHL23, TUBB6, UGP2, PSD4, COX6A2, IFNA4, TMEM214, SMARCC1, IRS4, TRIM14, PRKRA,
LILRB1, KCNIP2, LRRC19, PRKAA2, DERA, TTC39A, EPN3, MTNR1A, ATF7IP, NTN1, CCDC170, SOX21, TYRO3, RGR, JPT2, CNDP2, CLASP2, IMPG2, PCNA, SALL2, TLE1, RBPMS, PALB2, SMPDL3B, CSTF2,
NENF, ZNF518A, GALR3, HBB, WDR4, NGLY1, RIOX1, UBE2L3, TOM1L2, GSTZ1, MIS12, BRAF, ACADL, TRIM33, CASQ1, CBLL1, HJURP, DENND2D, PHLDB1, RAF1, P4HTM, ARMH3, PLCG1, ARHGEF6, MPP3,
RPS3A, SLC5A6, NRAP, LHCGR, RINT1, MSH6, MSX2, CDKL2, BMP3, BCL9, REG1CP, TRIM15, SFI1, CHAF1B, ABAT, STAMBPL1, KRT18, GINS3, ATAD5, DLG3, INVS, CHMP4A, LAG3, TBC1D1, CAV3,
APBB2, CHMP2B, LOC100128640, TMPRSS3, PATZ1, TLK1, IDI2-AS1, LAD1, BIRC5, ASCC1, AGO1, SETDB1, VPS33B, PHC3, PDK3, TFIP11, AIDA, ANAPC1, MRPL52, IL9R, EIF4E2, VPS54, GDAP2, MAP3K9, SMYD5,
CHML, B4GALT1, SCN5A, SMAD4, GRM8, HSPB2, SIM1, TRAPPC12, CELA3B, CDC42, NRDE2, GPATCH4, ZNF384, PELP1, TAF9B, MOG, HK1, TLX3, MTMR8, PPP1R3A, ITGAE, STUB1, LRP5L, HLCS, KRT7,
GAREM1, RPL5, COLQ, C2CD5, ATF2, TCF3, S100A13, CREG1, SNAP91, SLC7A1, BLVRA, DMC1, PRY, SLC35C1, LRRC1, CHMP1A, ZNF3, DNAJC10, NFKBIA, MYOZ3, NSD3, TBL1Y, RBMY2FP, RIPOR1, CGGBP1,
DNAJC22, TBX4, STMN2, LIM2, IFNA10, NUP62CL, CRHR2, SPAG7, BRD7P3, CTDSP1, RHOC, TLR8, VIPR2, DIAPH1, SLC33A1, PLEKHA8P1, HOXD13, PRSS23, NAGK, SAP30BP, PAQR4, PCBP3, F2RL3, GP6, AKIRIN2-AS1,
BTNL2, BARX2, RPA2, RPS16, PGRMC1, PPP2R5A, EPB41L2, NMT2, ICMT, DGCR6L, LRRC75B, ZIC3, PARP1, TUBA8, ZFP30, CD5, ARR3, USP49, DUS4L, MEA1, PLCH1, SAP30L, HADHA, DCPS, KRT81
